Set: sulindac-1693
Species: Homo sapiens
Database: Harmonizome dataset CMAP Signatures of Differentially Expressed Genes for Small Molecules
Set type: small molecule perturbation
Association: gene-small molecule associations by differential expression of gene following small molecule perturbation
Measurement: gene expression by microarray

Increased expression (100):
NR4A1, TBC1D22A, PIK3R5, AK2, MTHFR, CHAT, C14orf93, FDPS, ACOT11, VGF, CYP1A1, TUBA3C, GRIN1, SEMA3F, ALDH3B1, PRKAR2A, LIMD1, CDC25C, HDAC7, PBX2, UTP18, NFYA, MACIR, MASP2, CACNB1,
SMARCD1, BTF3P12, VIPR2, RSPH14, GAS6, TSC22D4, AGFG2, ARAP1, ARR3, RPL13P5, GK, SCN1B, SPG21, SRRT, RANBP3, ABCB9, PMCH, ARID3B, ZNF500, NPIPB3, CD82, MGAT3, NLE1, CNPPD1, PGGHG,
SNHG14, SLC7A1, OAS2, KDM2A, FOXN3, GPATCH4, KDM4C, RRBP1, MARK4, MERTK, VCPIP1, RPS6KA6, PHEX, SCD5, KIF13A, ARL2BP, SOX15, FUS, WWP2, SUPT20H, SPOCK2, TEAD3, CYP1B1, LAT2, UNC93B1,
B3GNT3, PHTF2, HOXC8, NCBP1, ZMYM2, ZNF419, ZNF552, ZFPL1, TBX5, HSD17B14, RNF126P1, SRPRA, VASH2, ADGRG2, IL1A, ZNF227, PLCL2, CEACAM4, GRK2, SCUBE3, UBE2D4, TTC38, GPRC5D, LAMB1, ICA1

Decreased expression (99):
- AAAS (aladin WD repeat nucleoporin)
- ACADSB (acyl-CoA dehydrogenase short/branched chain)
- ADGRE5 (adhesion G protein-coupled receptor E5)
- AGO1 (argonaute RISC component 1)
- ALS2CL (ALS2 C-terminal like)
- ARHGEF26 (Rho guanine nucleotide exchange factor 26)
- ARL15 (ARF like GTPase 15)
- ASH1L (ASH1 like histone lysine methyltransferase)
- ATAD3A (ATPase family AAA domain containing 3A)
- BMAL2 (basic helix-loop-helix ARNT like 2)
- C14orf132 (chromosome 14 open reading frame 132)
- CARS2 (cysteinyl-tRNA synthetase 2, mitochondrial)
- CASP3 (caspase 3)
- CDK5RAP2 (CDK5 regulatory subunit associated protein 2)
- CFD (complement factor D)
- CHIC2 (cysteine rich hydrophobic domain 2)
- CIC (capicua transcriptional repressor)
- CLCN5 (Cl-/H+ antiporter 5)
- COMMD10 (COMM domain containing 10)
- CTC1 (CST telomere replication complex component 1)
- DNAJC3 (DnaJ heat shock protein family (Hsp40) member C3)
- DSCAM (DS cell adhesion molecule)
- DYNC2H1 (dynein cytoplasmic 2 heavy chain 1)
- EGR3 (early growth response 3)
- EPB41L5 (erythrocyte membrane protein band 4.1 like 5)
- FAAH (fatty acid amide hydrolase)
- FLJ22184
- FLT4 (fms related receptor tyrosine kinase 4)
- FOSL1 (FOS like 1, AP-1 transcription factor subunit)
- FSTL3 (follistatin like 3)
- GDAP1 (ganglioside induced differentiation associated protein 1)
- GPR87 (G protein-coupled receptor 87)
- GSTA4 (glutathione S-transferase alpha 4)
- GTF3C5 (general transcription factor IIIC subunit 5)
- HSD17B11 (hydroxysteroid 17-beta dehydrogenase 11)
- ID3 (inhibitor of DNA binding 3)
- IFI35 (interferon induced protein 35)
- IL17RA (interleukin 17 receptor A)
- IMPACT (impact RWD domain protein)
- IPPK (inositol-pentakisphosphate 2-kinase)
- IRF7 (interferon regulatory factor 7)
- IRF9 (interferon regulatory factor 9)
- KIF16B (kinesin family member 16B)
- KIFAP3 (kinesin associated protein 3)
- KLHL21 (kelch like family member 21)
- LAMB2 (laminin subunit beta 2)
- LIN7A (lin-7 cell polarity scaffold A)
- LINS1 (lines homolog 1)
- LMAN2L (lectin, mannose binding 2 like)
- LRIG2 (leucine rich repeats and immunoglobulin like domains 2)
- LZTS3 (leucine zipper tumor suppressor family member 3)
- MAP3K6 (mitogen-activated protein kinase kinase kinase 6)
- MXD3 (MAX dimerization protein 3)
- NFKBIE (NFKB inhibitor epsilon)
- NUAK1 (NUAK family kinase 1)
- OR7E156P (olfactory receptor family 7 subfamily E member 156 pseudogene)
- PDIA3 (protein disulfide isomerase family A member 3)
- PLCB3 (phospholipase C beta 3)
- PMEPA1 (prostate transmembrane protein, androgen induced 1)
- PPIP5K1 (diphosphoinositol pentakisphosphate kinase 1)
- PPP1R3C (protein phosphatase 1 regulatory subunit 3C)
- PTPN9 (protein tyrosine phosphatase non-receptor type 9)
- PXMP4 (peroxisomal membrane protein 4)
- QSER1 (glutamine and serine rich 1)
- QTRT1 (queuine tRNA-ribosyltransferase catalytic subunit 1)
- RAD54L (RAD54 like)
- RANGRF (RAN guanine nucleotide release factor)
- RARS1 (arginyl-tRNA synthetase 1)
- RBM42 (RNA binding motif protein 42)
- REPS2 (RALBP1 associated Eps domain containing 2)
- RP2 (RP2 activator of ARL3 GTPase)
- RTL10 (retrotransposon Gag like 10)
- RWDD2A (RWD domain containing 2A)
- SCAMP4 (secretory carrier membrane protein 4)
- SCAMP5 (secretory carrier membrane protein 5)
- SCMH1 (Scm polycomb group protein homolog 1)
- SIGIRR (single Ig and TIR domain containing)
- SIRT6 (sirtuin 6)
- SLC25A23 (solute carrier family 25 member 23)
- SLC2A10 (solute carrier family 2 member 10)
- SLC38A12 (solute carrier family 38 member 12)
- SREBF1 (sterol regulatory element binding transcription factor 1)
- SSBP3 (single stranded DNA binding protein 3)
- TAF15 (TATA-box binding protein associated factor 15)
- TINF2 (TERF1 interacting nuclear factor 2)
- TMPRSS3 (transmembrane serine protease 3)
- TNKS2 (tankyrase 2)
- TPST2 (tyrosylprotein sulfotransferase 2)
- TRAPPC14 (trafficking protein particle complex subunit 14)
- TRAPPC2 (trafficking protein particle complex subunit 2)
- TRMT13 (tRNA methyltransferase 13)
- UBE2L6 (ubiquitin conjugating enzyme E2 L6)
- VPS39 (VPS39 subunit of HOPS complex)
- WDR91 (WD repeat domain 91)
- ZMAT5 (zinc finger matrin-type 5)
- ZNF226 (zinc finger protein 226)
- ZNF394 (zinc finger protein 394)
- ZNF492 (zinc finger protein 492)
- ZNF8 (zinc finger protein 8)
